# LJP006 A549 24H-AS-605240-0.37

Organism: Homo sapiens
Source: Enrichr library LINCS L1000 Chem Pert
Set type: genes differentially expressed after treatment with a drug or compound
Resource: https://clue.io/

Up-regulated or higher (32):
- ABCC5 (ATP binding cassette subfamily C member 5)
- BID (BH3 interacting domain death agonist)
- CBR3 (carbonyl reductase 3)
- COL10A1 (collagen type X alpha 1 chain)
- COL11A1 (collagen type XI alpha 1 chain)
- COMT (catechol-O-methyltransferase)
- CX3CR1 (C-X3-C motif chemokine receptor 1)
- CYFIP2 (cytoplasmic FMR1 interacting protein 2)
- DDX3Y (DEAD-box helicase 3 Y-linked)
- DSP (desmoplakin)
- ELF3 (E74 like ETS transcription factor 3)
- GCH1 (GTP cyclohydrolase 1)
- GSTA1 (glutathione S-transferase alpha 1)
- IL7R (interleukin 7 receptor)
- KCNS3 (potassium voltage-gated channel modifier subfamily S member 3)
- KRAS (KRas proto-oncogene, GTPase)
- KRT19 (keratin 19)
- LEF1 (lymphoid enhancer binding factor 1)
- MAGEA12 (MAGE family member A12)
- MAGEA6 (MAGE family member A6)
- MAPK13 (mitogen-activated protein kinase 13)
- MFAP5 (microfibril associated protein 5)
- NPY1R (neuropeptide Y receptor Y1)
- NRN1 (neuritin 1)
- PIK3IP1 (phosphoinositide-3-kinase interacting protein 1)
- PLBD1 (phospholipase B domain containing 1)
- PLEKHA1 (pleckstrin homology domain containing A1)
- PLXNC1 (plexin C1)
- PSCA (prostate stem cell antigen)
- PXDN (peroxidasin)
- SERPINE1 (serpin family E member 1)
- ST6GALNAC2 (ST6 N-acetylgalactosaminide alpha-2,6-sialyltransferase 2)

Down-regulated or lower (27):
- SPRY2 (sprouty RTK signaling antagonist 2)
- GALC (galactosylceramidase)
- CD44 (CD44 molecule (IN blood group))
- CKLF (chemokine like factor)
- NRIP1 (nuclear receptor interacting protein 1)
- XIST (X inactive specific transcript)
- DUSP6 (dual specificity phosphatase 6)
- GNE (glucosamine (UDP-N-acetyl)-2-epimerase/N-acetylmannosamine kinase)
- HSPA5 (heat shock protein family A (Hsp70) member 5)
- DUSP4 (dual specificity phosphatase 4)
- NRP1 (neuropilin 1)
- TIMP1 (TIMP metallopeptidase inhibitor 1)
- NFATC3 (nuclear factor of activated T cells 3)
- SLC4A4 (solute carrier family 4 member 4)
- PAK1IP1 (PAK1 interacting protein 1)
- PROM1 (prominin 1)
- TSPAN8 (tetraspanin 8)
- LYZ (lysozyme)
- ADGRL2 (adhesion G protein-coupled receptor L2)
- RGS2 (regulator of G protein signaling 2)
- TMC5 (transmembrane channel like 5)
- CXCL8 (C-X-C motif chemokine ligand 8)
- PHLDA1 (pleckstrin homology like domain family A member 1)
- FGF2 (fibroblast growth factor 2)
- SOX9 (SRY-box transcription factor 9)
- FBN2 (fibrillin 2)
- FLNC (filamin C)
